# Qrt pcr primers, PMC5728575 (Table2)

Organism: Homo sapiens
Source: Enrichr library Table Mining of CRISPR Studies
Set type: hits from tables of published CRISPR screens

Genes (15):
ECM2, FAP, GAPDH, ITGA8, MPRIP, MYH10, MYL4, MYL9, MYLK2, MYOZ3, NFAM1, OASL, PDLIM1, PKM, PPM1J

Study: PMC5728575
